Genes Up-Regulated In Expression In Striatum Of P62 KO; R6/2 HD Mice Vs P62 KO Mice GSE62210
Mus musculus, Enrichr library HDSigDB Mouse 2021

Study: GSE62210
Set type: gene signatures collected for Huntington's disease research
Resource: https://www.hdinhd.org/

Genes (184):
Abca1, Acy3, Adamts6, Adgrl2, Ahi1, Anp32e, Anxa5, Ap5m1, Arhgap42, Arid5b, Arl5a, Arpc5, Atad2b, B2m, Bcl6, Bet1, Bex1, Brix1, Camk2d, Caprin2, Ccnc, Cd200, Cdh18, Cdh19, Cep192,
Cetn2, Cfap69, Chd7, Chic2, Chuk, Cirbp, Cks2, Cntn6, Csmd3, Cspp1, Cul4b, Cyp4x1, Dcx, Dimt1, Dis3, Dld, Dnajc13, Dzip1, Ece2, Eid1, Eif4a2, Emb, Eola1, Erlec1, Etf1,
Etfbkmt, Eya1, Fbxo28, Fkbp14, Gabrg1, Gas5, Ggact, Glra2, Glra3, Glrx3, Gng3, Gnpnat1, Gpr149, Gprasp2, Greb1l, Gsto1, Gstz1, Gtpbp8, Guf1, Hdac1, Hmgn5, Hspa13, Hspa8, Htr2c, Ifit1bl1,
Ifit3, Ifngr2, Igsf10, Il13ra1, Insyn2b, Ints8, Irf9, Klhdc2, Lgals3bp, Lrrc9, Lrrn3, Lsamp, Lsm6, Ltn1, Ly96, Lypla1, Mapda, Mgat4c, Mgst1, Mir1291, Mir186, Mir29c, Mir380, Mir384, Mir411,
Mir491, Mir543, Mtrr, Mybl1, Nap1l2, Ndst4, Nexmif, Nsun7, Parp12, Paxbp1, Pcdh19, Pcdh20, Pcdhb18, Pde4d, Pgap1, Phc3, Phf6, Phyh, Pigp, Polr1f, Polr2a, Pou3f2, Ppp6c, Prim1, Prkar2a,
Psat1, Psme2, Pten, Rab2b, Rbm11, Rbm3, Rgs19, Rif1, Rnf213, Rnpep, Rock1, Rpl22l1, Rpl5, Rragb, Rtp4, Sat2, Scn2a, Scn9a, Sfmbt2, Slc35a3, Slc35g2, Slf1, Slitrk6, Smc2, Smoc1,
Sos1, Sox11, Srsf3, Ssh2, Stat1, Stk3, Sumo1, Taf1d, Taf2, Taf4b, Tceal1, Tceal9, Tcerg1, Tet2, Thap2, Tmc3, Tra2a, Tra2b, Tsen15, Tspan6, Txnip, Ublcp1, Unc13c, Uqcc1, Usp18,
Vbp1, Vim, Washc4, Wsb1, Xaf1, Xrcc5, Zcchc8, Zfas1, Zmat1
